Megestrol_COLO 205
Homo sapiens, Harmonizome dataset Tahoe Therapeutics Tahoe 100M Perturbation Atlas

Megestrol perturbation in COLO 205 cell line (Tahoe Therapeutics)

Set type: drug perturbation
Association: gene-drug perturbation associations by differential expression of gene following drug perturbation
Measurement: gene expression by RNA-seq

Increased expression (100):
- LMO7 (LIM domain 7)
- SPTBN1 (spectrin beta, non-erythrocytic 1)
- MYO1E (myosin IE)
- LRCH1 (leucine rich repeats and calponin homology domain containing 1)
- CYP3A5 (cytochrome P450 family 3 subfamily A member 5)
- SMAD3 (SMAD family member 3)
- DNAJC15 (DnaJ heat shock protein family (Hsp40) member C15)
- ANXA2 (annexin A2)
- LCN2 (lipocalin 2)
- EFNB2 (ephrin B2)
- B4GALT5 (beta-1,4-galactosyltransferase 5)
- SLC12A2 (solute carrier family 12 member 2)
- INTS6 (integrator complex subunit 6)
- ASPH (aspartate beta-hydroxylase)
- SNTB1 (syntrophin beta 1)
- SIPA1L2 (signal induced proliferation associated 1 like 2)
- VCL (vinculin)
- PHF3 (PHD finger protein 3)
- DSPP (dentin sialophosphoprotein)
- TNFRSF21 (TNF receptor superfamily member 21)
- EXT1 (exostosin glycosyltransferase 1)
- ITGA2 (integrin subunit alpha 2)
- STK24 (serine/threonine kinase 24)
- ZBTB20 (zinc finger and BTB domain containing 20)
- CTNNA1 (catenin alpha 1)
- EZR (ezrin)
- ERN1 (endoplasmic reticulum to nucleus signaling 1)
- GCLC (glutamate-cysteine ligase catalytic subunit)
- ATP11A (ATPase phospholipid transporting 11A)
- FAT1 (FAT atypical cadherin 1)
- MACC1 (MET transcriptional regulator MACC1)
- SYNE2 (spectrin repeat containing nuclear envelope protein 2)
- MEIS2 (Meis homeobox 2)
- MAN1A1 (mannosidase alpha class 1A member 1)
- CEMIP (cell migration inducing hyaluronidase 1)
- DST (dystonin)
- KYNU (kynureninase)
- AKAP13 (A-kinase anchoring protein 13)
- YAP1 (Yes1 associated transcriptional regulator)
- TSC22D1 (TSC22 domain family member 1)
- SHB (SH2 domain containing adaptor protein B)
- ETV6 (ETS variant transcription factor 6)
- FZR1 (fizzy and cell division cycle 20 related 1)
- YWHAZ (tyrosine 3-monooxygenase/tryptophan 5-monooxygenase activation protein zeta)
- OAS3 (2'-5'-oligoadenylate synthetase 3)
- DPP4 (dipeptidyl peptidase 4)
- PRSS3 (serine protease 3)
- TMTC2 (transmembrane O-mannosyltransferase targeting cadherins 2)
- MYH9 (myosin heavy chain 9)
- ATXN1 (ataxin 1)
- MUC13 (mucin 13, cell surface associated)
- CATSPERB (catsper channel auxiliary subunit beta)
- PARP14 (poly(ADP-ribose) polymerase family member 14)
- TMC5 (transmembrane channel like 5)
- PGK1 (phosphoglycerate kinase 1)
- ST14 (ST14 transmembrane serine protease matriptase)
- ELF3 (E74 like ETS transcription factor 3)
- PLSCR2 (phospholipid scramblase 2)
- MAP7 (microtubule associated protein 7)
- KIAA1217 (KIAA1217)
- APLP2 (amyloid beta precursor like protein 2)
- MAP3K5 (mitogen-activated protein kinase kinase kinase 5)
- SLK (STE20 like kinase)
- RUNX1 (RUNX family transcription factor 1)
- NFAT5 (nuclear factor of activated T cells 5)
- MACF1 (microtubule actin crosslinking factor 1)
- DIP2B (DIP2 acetate--CoA ligase B (putative))
- SEMA4B (semaphorin 4B)
- BAIAP2L1 (BAR/IMD domain containing adaptor protein 2 like 1)
- CTBP2 (C-terminal binding protein 2)
- OAS1 (2'-5'-oligoadenylate synthetase 1)
- FHL2 (four and a half LIM domains 2)
- HCN1 (hyperpolarization activated cyclic nucleotide gated potassium channel 1)
- KLF5 (KLF transcription factor 5)
- DDX60 (DExD/H-box helicase 60)
- SLC2A1 (solute carrier family 2 member 1)
- ITGA6 (integrin subunit alpha 6)
- HUWE1 (HECT, UBA and WWE domain containing E3 ubiquitin protein ligase 1)
- ABHD2 (abhydrolase domain containing 2, acylglycerol lipase)
- ARHGAP26 (Rho GTPase activating protein 26)
- DUSP16 (dual specificity phosphatase 16)
- CXCL8 (C-X-C motif chemokine ligand 8)
- TJP1 (tight junction protein 1)
- TOX3 (TOX high mobility group box family member 3)
- TM9SF2 (transmembrane 9 superfamily member 2)
- VPS37B (VPS37B subunit of ESCRT-I)
- RNF43 (ring finger protein 43)
- LPP (LIM domain containing preferred translocation partner in lipoma)
- MCU (mitochondrial calcium uniporter)
- PLCB1 (phospholipase C beta 1)
- UTRN (utrophin)
- ERRFI1 (ERBB receptor feedback inhibitor 1)
- AFF1 (ALF transcription elongation factor 1)
- ZSWIM6 (zinc finger SWIM-type containing 6)
- IQGAP1 (IQ motif containing GTPase activating protein 1)
- PLOD2 (procollagen-lysine,2-oxoglutarate 5-dioxygenase 2)
- NFKBIZ (NFKB inhibitor zeta)
- NIBAN2 (niban apoptosis regulator 2)
- NAALADL2 (N-acetylated alpha-linked acidic dipeptidase like 2)
- NAMPT (nicotinamide phosphoribosyltransferase)

Decreased expression (100):
- TPT1 (tumor protein, translationally-controlled 1)
- LYZ (lysozyme)
- PTMA (prothymosin alpha)
- ZMYND8 (zinc finger MYND-type containing 8)
- PERP (p53 apoptosis effector related to PMP22)
- EPSTI1 (epithelial stromal interaction 1)
- B2M (beta-2-microglobulin)
- NPSR1 (neuropeptide S receptor 1)
- IFI27 (interferon alpha inducible protein 27)
- ZFP36L1 (ZFP36 like 1 zinc finger CCCH-type)
- PLA2G2A (phospholipase A2 group IIA)
- RBM25 (RNA binding motif protein 25)
- NDRG1 (N-myc downstream regulated 1)
- ERBIN (erbb2 interacting protein)
- TMSB10 (thymosin beta 10)
- RPL35A (ribosomal protein L35a)
- NT5C3A (5'-nucleotidase, cytosolic IIIA)
- S100A6 (S100 calcium binding protein A6)
- PTEN (phosphatase and tensin homolog)
- TXNIP (thioredoxin interacting protein)
- KRT19 (keratin 19)
- KLHL24 (kelch like family member 24)
- FTL (ferritin light chain)
- IGFBP3 (insulin like growth factor binding protein 3)
- RPS24 (ribosomal protein S24)
- ANKHD1 (ankyrin repeat and KH domain containing 1)
- GNPDA1 (glucosamine-6-phosphate deaminase 1)
- RHOBTB3 (Rho related BTB domain containing 3)
- UFM1 (ubiquitin fold modifier 1)
- RBPJ (recombination signal binding protein for immunoglobulin kappa J region)
- ARL4C (ARF like GTPase 4C)
- RAB7A (RAB7A, member RAS oncogene family)
- LY6E (lymphocyte antigen 6 family member E)
- HLA-E (major histocompatibility complex, class I, E)
- SERF2 (small EDRK-rich factor 2)
- ATP5F1B (ATP synthase F1 subunit beta)
- N4BP2L2 (NEDD4 binding protein 2 like 2)
- EFHD2 (EF-hand domain family member D2)
- NUCKS1 (nuclear casein kinase and cyclin dependent kinase substrate 1)
- RBCK1 (RANBP2-type and C3HC4-type zinc finger containing 1)
- UBC (ubiquitin C)
- NAV1 (neuron navigator 1)
- DLG1 (discs large MAGUK scaffold protein 1)
- GNAS (GNAS complex locus)
- ASH1L (ASH1 like histone lysine methyltransferase)
- TAF15 (TATA-box binding protein associated factor 15)
- ZNF148 (zinc finger protein 148)
- CTSD (cathepsin D)
- HLA-B (major histocompatibility complex, class I, B)
- TMEM165 (transmembrane protein 165)
- P4HB (prolyl 4-hydroxylase subunit beta)
- RPS21 (ribosomal protein S21)
- RPL23 (ribosomal protein L23)
- HLA-C (major histocompatibility complex, class I, C)
- WDR45B (WD repeat domain 45B)
- ISG15 (ISG15 ubiquitin like modifier)
- ZKSCAN1 (zinc finger with KRAB and SCAN domains 1)
- CAMTA1 (calmodulin binding transcription activator 1)
- GOLPH3L (golgi phosphoprotein 3 like)
- MBNL2 (muscleblind like splicing regulator 2)
- S100A11 (S100 calcium binding protein A11)
- PAN3 (poly(A) specific ribonuclease subunit PAN3)
- PMP22 (peripheral myelin protein 22)
- MMP7 (matrix metallopeptidase 7)
- KAT6B (lysine acetyltransferase 6B)
- PDE4D (phosphodiesterase 4D)
- ATF4 (activating transcription factor 4)
- COPA (coat protein complex I subunit alpha)
- HLA-A (major histocompatibility complex, class I, A)
- H3-3B (H3.3 histone B)
- HMGB1 (high mobility group box 1)
- UQCRB (ubiquinol-cytochrome c reductase binding protein)
- UBAC2 (UBA domain containing 2)
- DNAJC3 (DnaJ heat shock protein family (Hsp40) member C3)
- HM13 (histocompatibility minor 13)
- VDAC1 (voltage dependent anion channel 1)
- PDE8A (phosphodiesterase 8A)
- RAB11FIP1 (RAB11 family interacting protein 1)
- CASK (calcium/calmodulin dependent serine protein kinase)
- CD46 (CD46 molecule)
- SBF2 (SET binding factor 2)
- LGALS3 (galectin 3)
- SREK1 (splicing regulatory glutamic acid and lysine rich protein 1)
- RPL9 (ribosomal protein L9)
- MDK (midkine)
- KDM2A (lysine demethylase 2A)
- PIAS1 (protein inhibitor of activated STAT 1)
- ZNF207 (zinc finger protein 207)
- RPL34 (ribosomal protein L34)
- H1-0 (H1.0 linker histone)
- SOS2 (SOS Ras/Rho guanine nucleotide exchange factor 2)
- DDIT3 (DNA damage inducible transcript 3)
- GRIN2B (glutamate ionotropic receptor NMDA type subunit 2B)
- MLEC (malectin)
- PPP2R2A (protein phosphatase 2 regulatory subunit Balpha)
- PABPC1 (poly(A) binding protein cytoplasmic 1)
- GOSR1 (golgi SNAP receptor complex member 1)
- FHIP1A (FHF complex subunit HOOK interacting protein 1A)
- UBE2V1 (ubiquitin conjugating enzyme E2 V1)
- KPNB1 (karyopherin subunit beta 1)
